CPC010 PC3 24H-BRD-A61825514-10.0
Homo sapiens, Enrichr library LINCS L1000 Chem Pert

Set type: genes differentially expressed after treatment with a drug or compound
Resource: https://clue.io/

Up-regulated or higher (54):
AASS, ADCY2, ADH5, AFF1, AK2, AKT1, APC2, APEH, APOA1, ASB4, ASMTL, ATXN2L, BTD, C19orf53, CACNG5, CASKIN2, CASP1, CCR9, CDC14B, CDKN2D, CEP76, CHKB, CILP, CLN5, CLN8,
CPD, CREB1, CRY2, DCAF11, DSP, DYNC1LI2, ELK4, ENPP1, FAIM, FAM234B, FBXL12, FLJ42627, GADD45B, GUF1, IFT122, IL21R, JMJD7, JPT2, MIS18A, NAXD, NOTCH1, PAX4, PDGFRA, PLCE1, PTN,
SGF29, TALDO1, TANC2, XK

Down-regulated or lower (9):
AHCYL2, AURKA, DPP6, EIF4EBP1, EML3, IL6ST, PRKACA, RIMBP2, TMEM242
